# CPC006 PC3 24H-BRD-K56343971-10.0

Organism: Homo sapiens
Source: Enrichr library LINCS L1000 Chem Pert
Set type: genes differentially expressed after treatment with a drug or compound
Resource: https://clue.io/

Up-regulated or higher (93):
- AAMDC (adipogenesis associated Mth938 domain containing)
- ABI2 (abl interactor 2)
- ADCY2 (adenylate cyclase 2)
- ADD3 (adducin 3)
- ADH5 (alcohol dehydrogenase 5 (class III), chi polypeptide)
- ADM (adrenomedullin)
- ANP32A (acidic nuclear phosphoprotein 32 family member A)
- AP2S1 (adaptor related protein complex 2 subunit sigma 1)
- APOE (apolipoprotein E)
- ARID5A (AT-rich interaction domain 5A)
- ASF1B (anti-silencing function 1B histone chaperone)
- ASRGL1 (asparaginase and isoaspartyl peptidase 1)
- BCL2L14 (BCL2 like 14)
- BHLHE40 (basic helix-loop-helix family member e40)
- BTF3P11 (basic transcription factor 3 pseudogene 11)
- C2CD5 (C2 calcium dependent domain containing 5)
- CA4 (carbonic anhydrase 4)
- CABP5 (calcium binding protein 5)
- CALM1 (calmodulin 1)
- CAPN1 (calpain 1)
- CASP10 (caspase 10)
- CAV2 (caveolin 2)
- CBLL1 (Cbl proto-oncogene like 1)
- CBX4 (chromobox 4)
- CCL25 (C-C motif chemokine ligand 25)
- CD4 (CD4 molecule)
- CD47 (CD47 molecule)
- CDHR1 (cadherin related family member 1)
- CEP76 (centrosomal protein 76)
- COL8A2 (collagen type VIII alpha 2 chain)
- COX8A (cytochrome c oxidase subunit 8A)
- CPA4 (carboxypeptidase A4)
- CPD (carboxypeptidase D)
- CRLF2 (cytokine receptor like factor 2)
- CROCC (ciliary rootlet coiled-coil, rootletin)
- CRTC1 (CREB regulated transcription coactivator 1)
- CRYZ (crystallin zeta)
- CYP2J2 (cytochrome P450 family 2 subfamily J member 2)
- CYP2W1 (cytochrome P450 family 2 subfamily W member 1)
- DCAF10 (DDB1 and CUL4 associated factor 10)
- DNAH9 (dynein axonemal heavy chain 9)
- DNMT3L (DNA methyltransferase 3 like)
- DPT (dermatopontin)
- DRD2 (dopamine receptor D2)
- DSE (dermatan sulfate epimerase)
- DYNC2LI1 (dynein cytoplasmic 2 light intermediate chain 1)
- ENTREP3 (endosomal transmembrane epsin interactor 3)
- EPOR (erythropoietin receptor)
- ERLIN1 (ER lipid raft associated 1)
- EXD3 (exonuclease 3'-5' domain containing 3)
- FADS1 (fatty acid desaturase 1)
- FAM13B (family with sequence similarity 13 member B)
- FBXO9 (F-box protein 9)
- FCAR (Fc alpha receptor)
- FOXRED2 (FAD dependent oxidoreductase domain containing 2)
- FUS (FUS DNA/RNA binding protein)
- FUT1 (fucosyltransferase 1 (H blood group))
- GPD2 (glycerol-3-phosphate dehydrogenase 2)
- GREM2 (gremlin 2, DAN family BMP antagonist)
- GRID2 (glutamate ionotropic receptor delta type subunit 2)
- GRIK1 (glutamate ionotropic receptor kainate type subunit 1)
- GRM4 (glutamate metabotropic receptor 4)
- GTSE1 (G2 and S-phase expressed 1)
- GYS1 (glycogen synthase 1)
- HDAC6 (histone deacetylase 6)
- HECW1 (HECT, C2 and WW domain containing E3 ubiquitin protein ligase 1)
- HNRNPM (heterogeneous nuclear ribonucleoprotein M)
- HSD17B11 (hydroxysteroid 17-beta dehydrogenase 11)
- JUN (Jun proto-oncogene, AP-1 transcription factor subunit)
- KRT10 (keratin 10)
- LINC00472 (long independently transcribed non-coding RNA 472)
- MAIP1 (matrix AAA peptidase interacting protein 1)
- MCM3 (minichromosome maintenance complex component 3)
- MNAT1 (MNAT1 component of CDK activating kinase)
- NVL (nuclear VCP like)
- OGT (O-linked N-acetylglucosamine (GlcNAc) transferase)
- PCDH7 (protocadherin 7)
- PPARG (peroxisome proliferator activated receptor gamma)
- PRPH (peripherin)
- PSMB5 (proteasome 20S subunit beta 5)
- RBM15B (RNA binding motif protein 15B)
- RECK (reversion inducing cysteine rich protein with kazal motifs)
- RRP8 (ribosomal RNA processing 8)
- SLC27A3 (solute carrier family 27 member 3)
- SMNDC1 (survival motor neuron domain containing 1)
- SNCA (synuclein alpha)
- STXBP2 (syntaxin binding protein 2)
- THAP11 (THAP domain containing 11)
- TOX4 (TOX high mobility group box family member 4)
- UBE2C (ubiquitin conjugating enzyme E2 C)
- UNC93B1 (unc-93B1 regulator of TLR signaling)
- YIPF1 (Yip1 domain family member 1)
- ZNF10 (zinc finger protein 10)

Down-regulated or lower (40):
- RAB3GAP2 (RAB3 GTPase activating non-catalytic protein subunit 2)
- ARHGAP28 (Rho GTPase activating protein 28)
- IPO9 (importin 9)
- PSMB1 (proteasome 20S subunit beta 1)
- EP400 (E1A binding protein p400)
- ANXA11 (annexin A11)
- GMNN (geminin DNA replication inhibitor)
- GTF2A1 (general transcription factor IIA subunit 1)
- P4HA2 (prolyl 4-hydroxylase subunit alpha 2)
- ARL1 (ARF like GTPase 1)
- DNAI2 (dynein axonemal intermediate chain 2)
- NOTCH1 (notch receptor 1)
- COPS8 (COP9 signalosome subunit 8)
- BTD (biotinidase)
- COPS7B (COP9 signalosome subunit 7B)
- GFI1B (growth factor independent 1B transcriptional repressor)
- GAPDH (glyceraldehyde-3-phosphate dehydrogenase)
- CYP2A7 (cytochrome P450 family 2 subfamily A member 7)
- FERMT2 (FERM domain containing kindlin 2)
- CNTLN (centlein)
- GABRG2 (gamma-aminobutyric acid type A receptor subunit gamma2)
- PIGH (phosphatidylinositol glycan anchor biosynthesis class H)
- NAXD (NAD(P)HX dehydratase)
- AKT1 (AKT serine/threonine kinase 1)
- CA12 (carbonic anhydrase 12)
- HUWE1 (HECT, UBA and WWE domain containing E3 ubiquitin protein ligase 1)
- CIAPIN1 (cytokine induced apoptosis inhibitor 1)
- CCL8 (C-C motif chemokine ligand 8)
- OXCT1 (3-oxoacid CoA-transferase 1)
- CERS4 (ceramide synthase 4)
- BATF (basic leucine zipper ATF-like transcription factor)
- HADHA (hydroxyacyl-CoA dehydrogenase trifunctional multienzyme complex subunit alpha)
- CD86 (CD86 molecule)
- AIMP2 (aminoacyl tRNA synthetase complex interacting multifunctional protein 2)
- CHRNA3 (cholinergic receptor nicotinic alpha 3 subunit)
- DRD1 (dopamine receptor D1)
- DRAM1 (DNA damage regulated autophagy modulator 1)
- GMIP (GEM interacting protein)
- ODR4 (odr-4 GPCR localization factor homolog)
- STAT5B (signal transducer and activator of transcription 5B)
